# Infigratinib_A-427

Organism: Homo sapiens
Source: Harmonizome dataset Tahoe Therapeutics Tahoe 100M Perturbation Atlas
Set type: drug perturbation
Association: gene-drug perturbation associations by differential expression of gene following drug perturbation
Measurement: gene expression by RNA-seq

Infigratinib perturbation in A-427 cell line (Tahoe Therapeutics)

Increased expression (100):
- SCD (stearoyl-CoA desaturase)
- NLGN1 (neuroligin 1)
- SEMA3A (semaphorin 3A)
- HSP90AB1 (heat shock protein 90 alpha family class B member 1)
- HMGA2 (high mobility group AT-hook 2)
- PDE4D (phosphodiesterase 4D)
- VIM (vimentin)
- HSP90AA1 (heat shock protein 90 alpha family class A member 1)
- NPM1 (nucleophosmin 1)
- CALR (calreticulin)
- PCDH7 (protocadherin 7)
- CANX (calnexin)
- LDHA (lactate dehydrogenase A)
- EHBP1 (EH domain binding protein 1)
- YAP1 (Yes1 associated transcriptional regulator)
- AHNAK (AHNAK nucleoprotein)
- ASPH (aspartate beta-hydroxylase)
- HSP90B1 (heat shock protein 90 beta family member 1)
- DST (dystonin)
- ENO1 (enolase 1)
- ROBO2 (roundabout guidance receptor 2)
- NHSL1 (NHS like 1)
- ALDH1A1 (aldehyde dehydrogenase 1 family member A1)
- HNRNPA2B1 (heterogeneous nuclear ribonucleoprotein A2/B1)
- ADIPOR2 (adiponectin receptor 2)
- PITPNC1 (phosphatidylinositol transfer protein cytoplasmic 1)
- INTS6 (integrator complex subunit 6)
- HSPA5 (heat shock protein family A (Hsp70) member 5)
- MACF1 (microtubule actin crosslinking factor 1)
- ERC1 (ELKS/RAB6-interacting/CAST family member 1)
- NAP1L1 (nucleosome assembly protein 1 like 1)
- ANXA1 (annexin A1)
- RIMS2 (regulating synaptic membrane exocytosis 2)
- SERPINB2 (serpin family B member 2)
- SEMA3C (semaphorin 3C)
- TPI1 (triosephosphate isomerase 1)
- GNB1 (G protein subunit beta 1)
- BIRC3 (baculoviral IAP repeat containing 3)
- RASAL2 (RAS protein activator like 2)
- CMIP (c-Maf inducing protein)
- DCBLD2 (discoidin, CUB and LCCL domain containing 2)
- ZNF804A (zinc finger protein 804A)
- ZSWIM6 (zinc finger SWIM-type containing 6)
- MSRB3 (methionine sulfoxide reductase B3)
- MYL6 (myosin light chain 6)
- LPP (LIM domain containing preferred translocation partner in lipoma)
- HSPD1 (heat shock protein family D (Hsp60) member 1)
- VTI1A (vesicle transport through interaction with t-SNAREs 1A)
- RAB7A (RAB7A, member RAS oncogene family)
- CTNNA1 (catenin alpha 1)
- EIF4G3 (eukaryotic translation initiation factor 4 gamma 3)
- ERO1A (endoplasmic reticulum oxidoreductase 1 alpha)
- PTGES3 (prostaglandin E synthase 3)
- SLC7A11 (solute carrier family 7 member 11)
- CUX1 (cut like homeobox 1)
- TPM4 (tropomyosin 4)
- TPM3 (tropomyosin 3)
- HSPA8 (heat shock protein family A (Hsp70) member 8)
- CUBN (cubilin)
- DYNC1H1 (dynein cytoplasmic 1 heavy chain 1)
- DNAJA1 (DnaJ heat shock protein family (Hsp40) member A1)
- MTAP (methylthioadenosine phosphorylase)
- AGAP1 (ArfGAP with GTPase domain, ankyrin repeat and PH domain 1)
- PDGFC (platelet derived growth factor C)
- LOC112694756 (uncharaterized LOC112694756)
- DNAJC5 (DnaJ heat shock protein family (Hsp40) member C5)
- DENND5A (DENN domain containing 5A)
- ETV6 (ETS variant transcription factor 6)
- CLDN1 (claudin 1)
- HSPH1 (heat shock protein family H (Hsp110) member 1)
- DTNA (dystrobrevin alpha)
- L3MBTL4 (L3MBTL histone methyl-lysine binding protein 4)
- IMMP2L (inner mitochondrial membrane peptidase subunit 2)
- PGK1 (phosphoglycerate kinase 1)
- TBL1XR1 (TBL1X/Y related 1)
- SPTBN1 (spectrin beta, non-erythrocytic 1)
- HNRNPA1 (heterogeneous nuclear ribonucleoprotein A1)
- AKAP12 (A-kinase anchoring protein 12)
- EIF4B (eukaryotic translation initiation factor 4B)
- CHD4 (chromodomain helicase DNA binding protein 4)
- HERC4 (HECT and RLD domain containing E3 ubiquitin protein ligase 4)
- ANXA2 (annexin A2)
- EXOC4 (exocyst complex component 4)
- CDH12 (cadherin 12)
- HDAC9 (histone deacetylase 9)
- R3HDM2 (R3H domain containing 2)
- ANKS1B (ankyrin repeat and sterile alpha motif domain containing 1B)
- EEF1G (eukaryotic translation elongation factor 1 gamma)
- LRMDA (leucine rich melanocyte differentiation associated)
- DOCK1 (dedicator of cytokinesis 1)
- CCT5 (chaperonin containing TCP1 subunit 5)
- CCDC47 (coiled-coil domain containing 47)
- CEP112 (centrosomal protein 112)
- RPS12 (ribosomal protein S12)
- NEBL (nebulette)
- ASAP1 (ArfGAP with SH3 domain, ankyrin repeat and PH domain 1)
- LRRC23 (leucine rich repeat containing 23)
- RRM2 (ribonucleotide reductase regulatory subunit M2)
- PSMD2 (proteasome 26S subunit ubiquitin receptor, non-ATPase 2)
- PPP6R3 (protein phosphatase 6 regulatory subunit 3)

Decreased expression (100):
- AREG (amphiregulin)
- SLC2A3 (solute carrier family 2 member 3)
- GAPDH (glyceraldehyde-3-phosphate dehydrogenase)
- ATP5F1B (ATP synthase F1 subunit beta)
- PFN1 (profilin 1)
- TMEM41B (transmembrane protein 41B)
- CPOX (coproporphyrinogen oxidase)
- RPS21 (ribosomal protein S21)
- TMSB10 (thymosin beta 10)
- CCNL1 (cyclin L1)
- ZNF292 (zinc finger protein 292)
- NUCKS1 (nuclear casein kinase and cyclin dependent kinase substrate 1)
- ANKRD12 (ankyrin repeat domain 12)
- NKTR (natural killer cell triggering receptor)
- LUC7L3 (LUC7 like 3 pre-mRNA splicing factor)
- RPS2 (ribosomal protein S2)
- XPO1 (exportin 1)
- DKK1 (dickkopf Wnt signaling pathway inhibitor 1)
- KLHL24 (kelch like family member 24)
- PPP2R2A (protein phosphatase 2 regulatory subunit Balpha)
- PNISR (PNN interacting serine and arginine rich protein)
- PNN (pinin, desmosome associated protein)
- POLR2A (RNA polymerase II subunit A)
- POTEF (POTE ankyrin domain family member F)
- RBM25 (RNA binding motif protein 25)
- HMGA1 (high mobility group AT-hook 1)
- EDN1 (endothelin 1)
- RPS6 (ribosomal protein S6)
- ZBTB20 (zinc finger and BTB domain containing 20)
- SREK1 (splicing regulatory glutamic acid and lysine rich protein 1)
- KDM3A (lysine demethylase 3A)
- THOC2 (THO complex subunit 2)
- AKAP9 (A-kinase anchoring protein 9)
- CEP95 (centrosomal protein 95)
- ADAM17 (ADAM metallopeptidase domain 17)
- EIF4A2 (eukaryotic translation initiation factor 4A2)
- BIRC6 (baculoviral IAP repeat containing 6)
- RTN4 (reticulon 4)
- RB1CC1 (RB1 inducible coiled-coil 1)
- WDR43 (WD repeat domain 43)
- TNPO1 (transportin 1)
- SRSF11 (serine and arginine rich splicing factor 11)
- TBK1 (TANK binding kinase 1)
- NCOR1 (nuclear receptor corepressor 1)
- MIS18BP1 (MIS18 binding protein 1)
- CHD1 (chromodomain helicase DNA binding protein 1)
- KIF5B (kinesin family member 5B)
- RBM27 (RNA binding motif protein 27)
- TAF1D (TATA-box binding protein associated factor, RNA polymerase I subunit D)
- YBX3 (Y-box binding protein 3)
- MLLT10 (MLLT10 histone lysine methyltransferase DOT1L cofactor)
- PIK3CA (phosphatidylinositol-4,5-bisphosphate 3-kinase catalytic subunit alpha)
- PRRC2C (proline rich coiled-coil 2C)
- PUM2 (pumilio RNA binding family member 2)
- CCN2 (cellular communication network factor 2)
- MGAT4C (MGAT4 family member C)
- FBXL20 (F-box and leucine rich repeat protein 20)
- CDK19 (cyclin dependent kinase 19)
- BIRC2 (baculoviral IAP repeat containing 2)
- ATP11A (ATPase phospholipid transporting 11A)
- CEP192 (centrosomal protein 192)
- GOLGA4 (golgin A4)
- NCAPD2 (non-SMC condensin I complex subunit D2)
- SETD5 (SET domain containing 5)
- SP3 (Sp3 transcription factor)
- RNF145 (ring finger protein 145)
- CXADR (CXADR cell adhesion molecule)
- OXR1 (oxidation resistance 1)
- SRRM1 (serine and arginine repetitive matrix 1)
- BTG3 (BTG anti-proliferation factor 3)
- BAZ2A (bromodomain adjacent to zinc finger domain 2A)
- RPL11 (ribosomal protein L11)
- NEK7 (NIMA related kinase 7)
- TRMT112 (tRNA methyltransferase activator subunit 11-2)
- CDCA2 (cell division cycle associated 2)
- THOC1 (THO complex subunit 1)
- RSF1 (remodeling and spacing factor 1)
- SLC49A4 (solute carrier family 49 member 4)
- OGA (O-GlcNAcase)
- TCERG1 (transcription elongation regulator 1)
- ADNP (activity dependent neuroprotector homeobox)
- TNRC6A (trinucleotide repeat containing adaptor 6A)
- MATR3 (matrin 3)
- GARS1 (glycyl-tRNA synthetase 1)
- RPS13 (ribosomal protein S13)
- RPL8 (ribosomal protein L8)
- PRKCI (protein kinase C iota)
- GCG (glucagon)
- CRISPLD1 (cysteine rich secretory protein LCCL domain containing 1)
- TIGAR (TP53 induced glycolysis regulatory phosphatase)
- RBMX (RNA binding motif protein X-linked)
- BCAS3 (BCAS3 microtubule associated cell migration factor)
- WDR45B (WD repeat domain 45B)
- EGLN1 (egl-9 family hypoxia inducible factor 1)
- ROCK1 (Rho associated coiled-coil containing protein kinase 1)
- UBA6 (ubiquitin like modifier activating enzyme 6)
- NDUFV2 (NADH:ubiquinone oxidoreductase core subunit V2)
- TRA2A (transformer 2 alpha homolog)
- R3HDM1 (R3H domain containing 1)
- MAP3K2 (mitogen-activated protein kinase kinase kinase 2)
